Organism: Homo sapiens
Source: DSigDB
Evidence: expression signature from Connectivity Map microarrays

Up in MCF7 cells (2):
- DDIT4 (DNA damage inducible transcript 4)
- IFRD1 (interferon related developmental regulator 1)

Compound: 5666823
